Organism: Homo sapiens
Source: BioGRID ORCS
Library: Toronto Knockout version 3 (TKOv3) (CRISPRn, knockout, Cas9)
Format: Pool, positive selection
Genes scored: 11783
Analysis: Quantitative genetic interaction (qGI) method (Chan, 2022)
Hit criterion: Score.1 (Differential score) > 0.0 AND Score.2 (FDR) < 0.1
Study: Chan K (2022), PMID 36597481

Hits (30):
- ACE2 (angiotensin converting enzyme 2): Differential score 9.33
- POLA1 (DNA polymerase alpha 1, catalytic subunit): Differential score 6.55
- HNF1B (HNF1 homeobox B): Differential score 5.71
- ASNS (asparagine synthetase (glutamine-hydrolyzing)): Differential score 5.25
- ARID1A (AT-rich interaction domain 1A): Differential score 4.84
- PHIP (PHIP subunit of CUL4-Ring ligase complex): Differential score 4.81
- DPF2 (double PHD fingers 2): Differential score 4.63
- SMARCA4 (SWI/SNF related BAF chromatin remodeling complex subunit ATPase 4): Differential score 4.61
- DYRK1A (dual specificity tyrosine phosphorylation regulated kinase 1A): Differential score 4.57
- MED12 (mediator complex subunit 12): Differential score 4.43
- UBXN7 (UBX domain protein 7): Differential score 4.38
- KEAP1 (kelch like ECH associated protein 1): Differential score 4.3
- ABCA5 (ATP binding cassette subfamily A member 5): Differential score 4.13
- PHF6 (PHD finger protein 6): Differential score 4.04
- MTBP (MDM2 binding protein): Differential score 4
- UBE2M (ubiquitin conjugating enzyme E2 M): Differential score 3.77
- RAD54L2 (RAD54 like 2): Differential score 3.69
- FBXO32 (F-box protein 32): Differential score 3.6
- SUV39H2 (SUV39H2 histone lysine methyltransferase): Differential score 3.6
- POU2F1 (POU class 2 homeobox 1): Differential score 3.46
- SMARCAD1 (SNF2 related chromatin remodeling ATPase with DExD box 1): Differential score 3.37
- JMJD6 (jumonji domain containing 6, arginine demethylase and lysine hydroxylase): Differential score 3.36
- NRIP1 (nuclear receptor interacting protein 1): Differential score 2.99
- TADA1 (transcriptional adaptor 1): Differential score 2.98
- BRD2 (bromodomain containing 2): Differential score 2.88
- ELOA (elongin A): Differential score 2.86
- KLF7 (KLF transcription factor 7): Differential score 2.62
- SGIP1 (SH3GL interacting endocytic adaptor 1): Differential score 2.5
- DHX29 (DExH-box helicase 29): Differential score 2.48
- TADA2B (transcriptional adaptor 2B): Differential score 2.33

Screen: Increased resistance to virus in Vero-E6|VERO C1008, Virus: SARS-CoV-2/SB3-TYAGNC 0.001 MOI
A genome-wide CRISPR screen was carried out to select for host factors required for SARS-CoV-2 cytotoxicity. Positive hits were identified using a modified quantitative genetic interaction (qGI) scoring method.  None of the identified gene hits selected by SARS-CoV-2 exposure were identified as essential fitness genes in the accompanying cell-essential CRISPR screen in the same cell line. (Virus exposure for 21 days at MOI = 0.001.)
Cells: Vero-E6|VERO C1008 (African green monkey kidney cell line)
Setup: Virus Exposure, 21 Days, Virus: SARS-CoV-2/SB3-TYAGNC 0.001 MOI
Phenotype: response to virus
